# BRD-K68185022_Ursolic Acid_A375_24.0_h_70.07_um

Organism: Homo sapiens
Source: Harmonizome dataset LINCS L1000 CMAP Signatures of Differentially Expressed Genes for Small Molecules
Set type: small molecule perturbation
Association: gene-small molecule associations by differential expression of gene following small molecule perturbation
Measurement: gene expression by L1000 assay

Increased expression (86):
- MANF (mesencephalic astrocyte derived neurotrophic factor)
- SLC38A2 (solute carrier family 38 member 2)
- CA2 (carbonic anhydrase 2)
- MAFF (MAF bZIP transcription factor F)
- CXCL8 (C-X-C motif chemokine ligand 8)
- PAPSS2 (3'-phosphoadenosine 5'-phosphosulfate synthase 2)
- ARNT2 (aryl hydrocarbon receptor nuclear translocator 2)
- SCUBE2 (signal peptide, CUB domain and EGF like domain containing 2)
- RUBCNL (rubicon like autophagy enhancer)
- DUSP5 (dual specificity phosphatase 5)
- PCK2 (phosphoenolpyruvate carboxykinase 2, mitochondrial)
- GFPT1 (glutamine--fructose-6-phosphate transaminase 1)
- CXCL2 (C-X-C motif chemokine ligand 2)
- HBP1 (HMG-box transcription factor 1)
- XBP1 (X-box binding protein 1)
- HMOX1 (heme oxygenase 1)
- SEC24D (SEC24 homolog D, COPII component)
- CCNG2 (cyclin G2)
- TNIP1 (TNFAIP3 interacting protein 1)
- CDKN1B (cyclin dependent kinase inhibitor 1B)
- CD55 (CD55 molecule (Cromer blood group))
- DDIT3 (DNA damage inducible transcript 3)
- MME (membrane metalloendopeptidase)
- MTMR11 (myotubularin related protein 11)
- UGDH (UDP-glucose 6-dehydrogenase)
- TRIB3 (tribbles pseudokinase 3)
- ARFGAP3 (ARF GTPase activating protein 3)
- PHLDA2 (pleckstrin homology like domain family A member 2)
- IRS2 (insulin receptor substrate 2)
- DNAJB9 (DnaJ heat shock protein family (Hsp40) member B9)
- SOD2 (superoxide dismutase 2)
- CCL20 (C-C motif chemokine ligand 20)
- ASS1 (argininosuccinate synthase 1)
- ZFP36 (ZFP36 zinc finger CCCH-type)
- CTH (cystathionine gamma-lyase)
- ADM (adrenomedullin)
- PEG3 (paternally expressed 3)
- H1-2 (H1.2 linker histone, cluster member)
- ATP2A3 (ATPase sarcoplasmic/endoplasmic reticulum Ca2+ transporting 3)
- BEX4 (brain expressed X-linked 4)
- H2AC6 (H2A clustered histone 6)
- LIF (LIF interleukin 6 family cytokine)
- NR4A3 (nuclear receptor subfamily 4 group A member 3)
- HSPA13 (heat shock protein family A (Hsp70) member 13)
- CYP1B1 (cytochrome P450 family 1 subfamily B member 1)
- ICAM1 (intercellular adhesion molecule 1)
- ARMCX3 (armadillo repeat containing X-linked 3)
- EDEM1 (ER degradation enhancing alpha-mannosidase like protein 1)
- ISG20 (interferon stimulated exonuclease gene 20)
- NUCB2 (nucleobindin 2)
- SPRY1 (sprouty RTK signaling antagonist 1)
- PLA2G4A (phospholipase A2 group IVA)
- TFPI2 (tissue factor pathway inhibitor 2)
- SCG5 (secretogranin V)
- 1060P11.3
- HSPA9 (heat shock protein family A (Hsp70) member 9)
- BIRC3 (baculoviral IAP repeat containing 3)
- MMP1 (matrix metallopeptidase 1)
- UFM1 (ubiquitin fold modifier 1)
- RELB (RELB proto-oncogene, NF-kB subunit)
- CCL4 (C-C motif chemokine ligand 4)
- ARMCX1 (armadillo repeat containing X-linked 1)
- MMP3 (matrix metallopeptidase 3)
- FTH1 (ferritin heavy chain 1)
- SHMT2 (serine hydroxymethyltransferase 2)
- SULF1 (sulfatase 1)
- VEGFA (vascular endothelial growth factor A)
- INSIG1 (insulin induced gene 1)
- SLC38A1 (solute carrier family 38 member 1)
- TXNRD1 (thioredoxin reductase 1)
- PDGFA (platelet derived growth factor subunit A)
- DNAJA3 (DnaJ heat shock protein family (Hsp40) member A3)
- CEMIP (cell migration inducing hyaluronidase 1)
- PLIN2 (perilipin 2)
- NUPR1 (nuclear protein 1, transcriptional regulator)
- STC2 (stanniocalcin 2)
- WIPI1 (WD repeat domain, phosphoinositide interacting 1)
- CDKN1A (cyclin dependent kinase inhibitor 1A)
- ATP2B1 (ATPase plasma membrane Ca2+ transporting 1)
- EPAS1 (endothelial PAS domain protein 1)
- ARF4 (ARF GTPase 4)
- NFKBIA (NFKB inhibitor alpha)
- PIK3CA (phosphatidylinositol-4,5-bisphosphate 3-kinase catalytic subunit alpha)
- EIF2AK3 (eukaryotic translation initiation factor 2 alpha kinase 3)
- MXI1 (MAX interactor 1, dimerization protein)
- GLRX (glutaredoxin)

Decreased expression (40):
ADAM28, AKAP7, ALDH1A1, CCNE2, CD59, CLU, CTSC, DKK1, ECI2, EPB41L3, FGFR3, FSTL1, HACD3, HLA-DPB1, HMGN3, ITGA6, KRT13, KRT5, KRT6B, MAP7, MSRB2, NME4, PBK, PON2, SELENOP,
SGCB, SKP2, SLC2A4RG, SNRNP25, SORD, SPARC, SRPX, SRSF7, STMN1, TAGLN, TPM1, TRIM14, TSPAN8, TUBB2A, TUBB4B
